Organism: Homo sapiens
Source: Harmonizome dataset LINCS L1000 CMAP CRISPR Knockout Consensus Signatures
Set type: gene perturbation
Association: gene-gene associations by differential expression of gene A following perturbation of gene B
Measurement: gene expression by L1000 assay

Increased expression (250):
XIC, PROM1, ANXA3, EGR1, PAK1, PEG10, SMC1A, NFATC3, HSPA1A, ATP6V1D, PENK, IRS2, KLK11, PLK2, NEFH, DDAH1, ABAT, HMOX1, HSPH1, ASNS, AKAP8L, ACSL1, STK26, SLC19A2, TSPYL5,
GAB2, NARS1, SYT1, DKK1, WASHC4, XK, SLC7A5, GULP1, AZGP1, DPT, ACSL3, PICALM, H2BC12, GPD1L, LRPPRC, EFR3A, TM9SF3, ARMCX2, CSGALNACT1, TIPARP, NAA15, DDX3X, TENT5A, COBL, MICAL2,
CPD, SMURF2, GNA11, BIK, GREB1, ARG2, MAGEB2, RNF6, TTC39A, CSRP3, SOCS2, SNAP25, GSPT1, NUP58, ARL4A, MPPED2, WIF1, SLC38A1, PPP1R15A, CYP1B1, PRSS21, PLEKHB1, GPNMB, GALNT7, EGR3,
PPM1H, PCP4, MBNL2, SPOCK1, GABARAPL1, CLGN, SLC25A4, PNMA8A, TNFRSF21, TARP, C3orf52, TFF1, SYCP2, UVRAG, PDP1, SVIL, ESF1, PLCB1, STAM, ELAPOR1, GPRC5B, KDM6A, TPD52L1, VCL, CRYAB,
GALNT1, NFAT5, RAB6A, PUDP, ADRB2, PRSS8, NCAM1, NPY, TARS1, EFNB2, ANKRD11, KMT5B, KLHDC10, BAZ2B, TNFRSF10B, MFAP3L, MLF2, TNFSF9, JMJD1C, MT1M, JAK1, CDKN1A, DHRS2, IGF2BP3, ATP5MJ,
LTF, APOD, ALG8, OAT, RAB11FIP1, PLEKHB2, LYST, H2BC5, PRAME, ALDH1A2, NKG7, ZBTB18, RBM47, INPP4B, BRD4, KLK2, FUCA1, VGLL4, CTH, MSMB, DNAJB1, EXOSC4, MYOF, NAV3, FOSB,
NPC1, MXRA7, ELF5, GLS, HSPA4L, RAD23B, MAPK1, AKAP12, AHSA1, SCUBE2, KLHL41, CHAC1, KCNK3, OXTR, USP9X, TRAPPC8, VTCN1, SERPINB8, AKAP8, RND1, MRPS28, HGD, CDC50A, MYC, ZBTB10,
INTS6, IL6, H2AC8, ZSWIM8, ACTA1, PTP4A1, P4HA2, SC5D, PDPK1, CUX1, ACTN1, GDF15, AGPAT5, STXBP6, GFPT1, TNNC2, TAC1, PFKM, IFRD1, RABGGTB, CHKB, SLC5A6, WASL, LANCL2, SLC25A14,
OSR2, ITCH, NXF3, PRKAR1A, PACSIN2, ORC5, AKAP9, GLOD4, ADAMTS5, GALC, PIK3C2A, YME1L1, STC2, CDIPT, GOLGA8A, PSEN1, UBR4, GABRP, EIF1AX, PRPF18, MYBPC1, MS4A3, RRAGC, DMXL2, SIDT2,
BRD2, CKM, PIEZO1, SLC6A14, CHRDL1, KLHL24, ATG101, GAD1, CRISPLD2, NBEA, RAB2A, AMOTL2, SRPK2, H1-0, LIMK2, ENPP2, MAP4K4, ANO1, NBPF10, HSPA9, RSF1, PPP1R9A, MBNL1, CYRIA, RELB

Decreased expression (250):
RPS4Y1 KDM5D CXCL14 EIF1AY S100A2 NUSAP1 SSBP2 AQP3 KRT6A SPRR1B FCGBP S100A8 CSTA UGT2B28 SDC1 AEBP1 S100A9 HOPX KRT6B IKBKE RPA3 ACAT2 SPRR1A TFPI FGFR3
TMEM45A GJA1 DDX3Y ADM HPGD S100A7 SERPINB5 SELENOP CXADR SPRR3 GPX2 CLEC2B FRZB CEACAM5 COXFA4L2 CA12 AKR1B10 FST TXN CYB5A OPHN1 PI3 THBS2 MOXD1 ADAM28
ALDOA LGALS13 LTBP1 COL3A1 CASP1 BGN CD52 ADORA2B CA9 EFEMP1 ADIRF FABP5 HEY1 KRT13 ANOS1 COL1A2 MDFIC LGALS4 COLEC12 SLC6A8 DSG3 CD48 EGLN3 ACKR3 FERMT1
SPRR2B SLC47A1 DHFR HBB HMGB3 CLTB KRT5 TMT1A SNAI2 COL6A3 SCD5 MMP1 CFH CALML3 LPAR1 LOX SERPINA1 SPINK5 NQO2 SERPINE2 SEL1L3 C3 IVL CFI PTTG1
RALB PCLAF SCD THBD MMP11 PSMD4 SERPINB3 USP9Y FBN2 CLCA1 PDLIM1 ID1 TMEM176A RNF128 CCRL2 GUSBP3 OIP5 SPARC PEX2 HILPDA ADH1B GATM BHMT RARRES2 PCOLCE
MAL PPARG WNT5A DUOX2 TCTN2 AKR1C1 RGS1 PERP RBM8A F2R CD59 GLTP FSCN1 DNASE1L3 TSPAN4 LYZ MAP7 IPO13 SYNPO INSIG1 AKR1C3 SET LOXL1 MMP12 BPHL
KRT16 ENO1 NDUFB6 SIVA1 SDC2 GSTO1 ID3 ALDH1L1 CHEK2 APOC1 NREP PRKD3 RHOH TP53 MPZL2 CRLF1 HMGB2 LY6D IFITM1 APOBEC3G LY86 H2AZ2 PRDX2 KRT17 GDF3
MFAP2 ADH5 FAM162A UGT2B17 ZMYND8 LYPD3 ZNF721 ANPEP CLEC7A HS3ST1 CAMK2N1 ALDH3A2 LHFPL6 ASPH NR2F1 NTS TSPAN12 PRDX4 TNC HMGCS2 STAB1 RMND1 MYH11 ITM2C NDRG1
TIMP3 SPINK1 KRT20 SLC39A8 CCNF BHLHE41 VOPP1 PAFAH1B3 ITGB3BP TRAF3IP2 TMBIM4 DUT DCUN1D4 EHD2 DENND1B BIRC5 IFITM2 SAMSN1 PLS3 COL7A1 RAB20 MUC2 VCAM1 HSD11B2 INSM1
PSMC3 AK4 TRIM29 PDGFRB PLXNC1 SERPINB4 HSD17B8 C1R CRYBG1 CDCA4 MBOAT2 ARHGDIB FSTL1 NHERF1 FHOD3 SUMO3 IGFBP5 RPL14 DPEP1 HYAL1 SREBF1 SEPTIN11 PRRX1 ITGB4 MPC2

Gene list: KLRK1
killer cell lectin-like receptor subfamily K, member 1. Natural killer (NK) cells are lymphocytes that can mediate lysis of certain tumor cells and virus-infected cells without previous activation. They can also regulate specific humoral and cell-mediated immunity. NK cells preferentially express several calcium-dependent (C-type) lectins, which have been implicated in the regulation of NK cell function. The NKG2 gene family is located within the NK complex, a region that contains several C-type lectin genes preferentially expressed in NK cells. This gene encodes a member of the NKG2 family. The encoded transmembrane protein is characterized by a type II membrane orientation (has an extracellular C terminus) and the presence of a C-type lectin domain. It binds to a diverse family of ligands that include MHC class I chain-related A and B proteins and UL-16 binding proteins, where ligand-receptor interactions can result in the activation of NK and T cells. The surface expression of these ligands is important for the recognition of stressed cells by the immune system, and thus this protein and its ligands are therapeutic targets for the treatment of immune diseases and cancers. Read-through transcription exists between this gene and the upstream KLRC4 (killer cell lectin-like receptor subfamily C, member 4) family member in the same cluster. [provided by RefSeq, Dec 2010] (NCBI Entrez Gene Database, 22914)
Link: https://ncbi.nlm.nih.gov/gene/22914
